CRCGN008_HEPG2_24H:F12
Homo sapiens, Harmonizome dataset Carcinogenome Chemical Perturbation Carcinogenicity Signatures

DMSO perturbation at 24 h in HEPG2 (Carcinogenome)

Set type: small molecule perturbation
Association: gene-small molecule perturbation associations by differential expression of gene following small molecule perturbation
Measurement: gene expression by L1000 assay

Increased expression (39):
- UBQLN2 (ubiquilin 2)
- MLLT11 (MLLT11 transcription factor 7 cofactor)
- ABCC5 (ATP binding cassette subfamily C member 5)
- P4HTM (prolyl 4-hydroxylase, transmembrane)
- PPARG (peroxisome proliferator activated receptor gamma)
- RPL39L (ribosomal protein L39 like)
- GRWD1 (glutamate rich WD repeat containing 1)
- RRAGA (Ras related GTP binding A)
- ABHD6 (abhydrolase domain containing 6, acylglycerol lipase)
- BIRC2 (baculoviral IAP repeat containing 2)
- CHN1 (chimerin 1)
- CARMIL1 (capping protein regulator and myosin 1 linker 1)
- GATA3 (GATA binding protein 3)
- MSRA (methionine sulfoxide reductase A)
- MAP7 (microtubule associated protein 7)
- TBPL1 (TATA-box binding protein like 1)
- TIAM1 (TIAM Rac1 associated GEF 1)
- NUP93 (nucleoporin 93)
- LPAR2 (lysophosphatidic acid receptor 2)
- PPIC (peptidylprolyl isomerase C)
- DYRK3 (dual specificity tyrosine phosphorylation regulated kinase 3)
- SSBP2 (single stranded DNA binding protein 2)
- BPHL (biphenyl hydrolase like)
- TMEM14A (transmembrane protein 14A)
- PLSCR3 (phospholipid scramblase 3)
- TNIP1 (TNFAIP3 interacting protein 1)
- RABEPK (Rab9 effector protein with kelch motifs)
- WDTC1 (WD and tetratricopeptide repeats 1)
- LOC122526780 (uncharacterized LOC122526780)
- ANKRD40 (ankyrin repeat domain 40)
- ZNF665 (zinc finger protein 665)
- PAQR4 (progestin and adipoQ receptor family member 4)
- RBKS (ribokinase)
- KIF20A (kinesin family member 20A)
- ERBIN (erbb2 interacting protein)
- PAF1 (PAF1 component of Paf1/RNA polymerase II complex)
- TOMM6 (translocase of outer mitochondrial membrane 6)
- EXOSC5 (exosome component 5)
- MCM3 (minichromosome maintenance complex component 3)

Decreased expression (80):
- LDHD (lactate dehydrogenase D)
- PLEKHJ1 (pleckstrin homology domain containing J1)
- TLCD3A (TLC domain containing 3A)
- ALDH1A1 (aldehyde dehydrogenase 1 family member A1)
- DHRS7 (dehydrogenase/reductase 7)
- HERPUD1 (homocysteine inducible ER protein with ubiquitin like domain 1)
- NRIP1 (nuclear receptor interacting protein 1)
- IARS2 (isoleucyl-tRNA synthetase 2, mitochondrial)
- C2CD5 (C2 calcium dependent domain containing 5)
- CCNB2 (cyclin B2)
- ARID5B (AT-rich interaction domain 5B)
- FGFR4 (fibroblast growth factor receptor 4)
- HMGCS1 (3-hydroxy-3-methylglutaryl-CoA synthase 1)
- ST6GALNAC2 (ST6 N-acetylgalactosaminide alpha-2,6-sialyltransferase 2)
- GNAS (GNAS complex locus)
- FHL2 (four and a half LIM domains 2)
- OXA1L (OXA1L mitochondrial inner membrane insertase)
- ARPIN-AP3S2 (ARPIN-AP3S2 readthrough)
- DDX3Y (DEAD-box helicase 3 Y-linked)
- CDC25B (cell division cycle 25B)
- PTP4A3 (protein tyrosine phosphatase 4A3)
- DES (desmin)
- CKMT2 (creatine kinase, mitochondrial 2)
- HMG20B (high mobility group 20B)
- RBMY1J (RNA binding motif protein Y-linked family 1 member J)
- ZW10 (zw10 kinetochore protein)
- LAG3 (lymphocyte activating 3)
- RBM41 (RNA binding motif protein 41)
- MGP (matrix Gla protein)
- FGF9 (fibroblast growth factor 9)
- CHIC2 (cysteine rich hydrophobic domain 2)
- CFB (complement factor B)
- ZMPSTE24 (zinc metallopeptidase STE24)
- TXNDC9 (thioredoxin domain containing 9)
- PDHA1 (pyruvate dehydrogenase E1 subunit alpha 1)
- PNMA3 (PNMA family member 3)
- OPRD1 (opioid receptor delta 1)
- CRYGB (crystallin gamma B)
- RINT1 (RAD50 interactor 1)
- RBM15B (RNA binding motif protein 15B)
- PCK2 (phosphoenolpyruvate carboxykinase 2, mitochondrial)
- PDHX (pyruvate dehydrogenase complex component X)
- S1PR5 (sphingosine-1-phosphate receptor 5)
- PLXNB3 (plexin B3)
- ST8SIA5 (ST8 alpha-N-acetyl-neuraminide alpha-2,8-sialyltransferase 5)
- SGCA (sarcoglycan alpha)
- SLC26A3 (solute carrier family 26 member 3)
- ABCD1 (ATP binding cassette subfamily D member 1)
- BNIP2 (BCL2 interacting protein 2)
- MTMR11 (myotubularin related protein 11)
- PPP1R12B (protein phosphatase 1 regulatory subunit 12B)
- NIPSNAP2 (nipsnap homolog 2)
- ASIC4 (acid sensing ion channel subunit family member 4)
- NCR3 (natural cytotoxicity triggering receptor 3)
- GPR22 (G protein-coupled receptor 22)
- PRRG2 (proline rich and Gla domain 2)
- SETBP1 (SET binding protein 1)
- NFIA (nuclear factor I A)
- PPP1R14D (protein phosphatase 1 regulatory inhibitor subunit 14D)
- MYH11 (myosin heavy chain 11)
- CMAS (cytidine monophosphate N-acetylneuraminic acid synthetase)
- POPDC2 (popeye domain cAMP effector 2)
- GOLGA6L9 (golgin A6 family like 9)
- MTREX (Mtr4 exosome RNA helicase)
- GCG (glucagon)
- DUS4L (dihydrouridine synthase 4 like)
- HOXD11 (homeobox D11)
- GOLGA6B (golgin A6 family member B)
- NDUFA9 (NADH:ubiquinone oxidoreductase subunit A9)
- TBX4 (T-box transcription factor 4)
- OLFM4 (olfactomedin 4)
- DEFA5 (defensin alpha 5)
- ANKRA2 (ankyrin repeat family A member 2)
- ZNF221 (zinc finger protein 221)
- GIPR (gastric inhibitory polypeptide receptor)
- WNT3 (Wnt family member 3)
- ZNF33B (zinc finger protein 33B)
- UCKL1 (uridine-cytidine kinase 1 like 1)
- FIP1L1 (factor interacting with PAPOLA and CPSF1)
- DDX41 (DEAD-box helicase 41)
